Gene set: CPC014 PHH 24H-geldanamycin-10.0
Species: Homo sapiens
Database: Enrichr library LINCS L1000 Chem Pert
Set type: genes differentially expressed after treatment with a drug or compound
Resource: https://clue.io/

Up-regulated or higher (33):
CCNF, HSP90B1, ZNF586, SLC22A1, NQO2, PTK2B, SOD2, MPC2, ADRB2, CRK, PMAIP1, IQGAP1, SLC30A10, PLSCR4, CKLF, EML3, EDN1, HSPH1, SPPL2B, DICER1, CRISP3, PLSCR2, MYLK, PHGDH, SLC29A1,
ICAM3, CDK1, RPL39L, B3GALT4, MELK, IL6ST, PLP1, AURKA

Down-regulated or lower (20):
ABCD3 ATP6V0E1 ATXN1 BAZ2A BCLAF1 CACNA1I CASP1 DPYD DRD1 GJB5 HTR3A IGHM IKBKB KLK13 KYAT3 LLPH MTCL1 OR10J1 PHKB TMEM230
